Organism: Homo sapiens
Source: Enrichr library Drug Perturbations from GEO
Set type: genes differentially expressed after treatment with a drug or compound
Resource: http://www.ncbi.nlm.nih.gov/geo/

Up-regulated or higher (268):
DDX5, MATR3, SAT1, RPL37, HP, MT1HL1, RPL36AL, EIF4A1, NUCLEOLIN, RIOK2, RCC1, COQ10B, GDF15, YWHAE, UPF3B, MIR22HG, ATF4, NFIL3, HSP90AB1, EMC8, GLUL, EPHA2, H1-2, TRIAP1, BCL2L1,
SERPINC1, EEF1A1, ABCF1, RCAN1, SLC38A2, SRP19, TNFRSF10B, GADD45A, RBM7, UBE2E1, SLC30A1, H2BC5, TUFT1, HNRNPH3, EGLN1, YTHDF1, SRSF1, MT1X, APP, TMA7, MRPL33, PTP4A1, FGB, MT2A, NOP10,
RRAGC, C3, AKAP12, CTNNAL1, MT4, SDC4, DHX15, BRD2, RPLP1, YTHDF3, PXDC1, HSPA1B, POMP, ODC1, DSP, RBM4, TAF1D, SUMO4, MYC, RSRC2, COPS2, ZNF207, MT1M, RPL39, H1-0,
CEBPB, APOA2, MT1F, AGT, MT1G, SH3BP4, LPIN2, STRAP, CALM2, DDX39B, H2AC19, HPX, RPL13A, PPP2CB, LOC728825, TIMM8B, SNRPG, FGG, TXNL1, RPS3, AHR, APOA1, TNFAIP3, GPX1, RPL13AP6,
RAP1B, CNBP, SEC11A, RABGGTB, LASP1, SFPQ, DUSP11, GTF2A2, FGA, AFTPH, ZNF22, ARGLU1, RRS1, PPP2R2A, RHOA, HAL, NSA2, RPF1, AUP1, FAT1, AQP9, C1S, NUP153, RAB5IF, STK24,
MT1E, AZGP1, KLF10, RPL9, DRG1, TXNIP, C1R, CHKA, SPSB1, PTBP1, LOC100505584, STOM, PPP1R15A, YRDC, PRMT1, SNHG32, ATF3, MALT1, BYSL, STBD1, H2BC12, GEM, ARPC5L, H2AC6, DDX3X,
CEBPD, APOH, TIGAR, TSC22D1, SIK1, H2BC12L, BTG1, RPL28, SERPINE1, PSMC4, GRPEL1, KCMF1, NFKBIA, VDAC2, GADD45B, IMPDH2, CYP1A1, DDX47, DUSP5, IRS2, CDC50A, PUM1, HSPA1A, IER5, NOC3L,
SNRNP27, ASCC3, PLA2G2A, COX7C, YWHAZ, DKC1, EIF1, ATP1A1, RHOB, NR3C1, ERH, VAPA, FZD5, SAA2, IFNA17, CRP, H3P6, EEF1A1P9, PNRC1, CHIC2, CXADR, SF1, ZMAT3, WDR45B, RPS27L,
HNRNPAB, SLC31A2, JUN, SOD2, ATG101, NOL11, EIF1B, GSPT1, YBX1, SERPINA3, CFB, AQP3, EEF2, MT1H, DUSP1, SERPING1, GNA13, HNRNPK, SDCBP, SLC3A2, RIOK3, NEDD9, RPS27, ASXL2, GC,
LBP, PPP2CA, CLDN1, FEM1C, RAD21, RPS15A, RRAD, DDX21, FGL1, DLST, MAP1LC3B, NFE2L2, KHDC4, TAF7, RPS15, TENT5A, RAC1, RNF103, NIP7, RND3, H2BC6, PER1, YY1, MARCHF5, SON,
CCL20, PLK2, PFDN2, WAC, MRPS30, GAPDH, CDKN1A, SUMO2, HIF1A, PLPP3, H3-3B, HSPA6, RSL1D1, KLF4, ZNF146, KLF6, HNRNPDL, RPL26

Down-regulated or lower (332):
SQLE LYRM1 SQSTM1 CCL2 CLTC FABP1 ATP5F1C DSTN ANXA6 SOD1 A1CF RPLP0 FLNB RBP4 TXN LONP1 FAU PSMB3 UBA52 HYOU1 RPS2 YWHAQ GSTA1 CARS1 RBCK1
ARPC5 DAZAP2 MSH3 SEC61B CD151 RHOC PSAT1 MOCOS TMSB10 XBP1 HSPA8 HIGD1A ITIH2 PABPC1 GATM TGM2 MSRB1 GTF3A PLIN2 UQCRQ GDI2 TPM4 AHSG PON2 APCS
TSLIG3A FTH1P5 CHCHD2 RPL13 CD81 ANGPTL3 MSMO1 CTSB ATP5ME UCHL3 RPS14 CCNI ADI1 SLC27A2 IGFBP1 HADHB SUZ12P1 UGT1A4 RPL7A CCT4 CRYZ BAG2 PNRC2 ACAA1 CAT
CYP51A1 UGT1A10 TMEM14A RPLP0P6 ASS1 LIPA GSTO1 IDI1 NOP53 CYB5R3 PSMD1 HSD17B12 SDHA XPOT SDC1 APOB TRIB3 AKR1C1 S100A10 FILIP1L PPIB FLRT3 KRT18 TUBB SELENOP
STARD7 RPLP2 ATIC TAGLN HSP90AA1 MIF RPS18 INSIG1 INHBE MANF TMED5 ACTN1 RPL10A PPDPF TSPAN3 ID2 PLS3 ACTR3 FDFT1 PSMA3 CCT3 GBE1 ANGPTL4 ILK SRSF5
COX6A1 FTH1 NNMT XKR8 SRSF3 DLD ACAA2 HSPD1 H1-3 RPL29 AKR1C3 HNRNPA2B1 VTN HSPA5 ATP5PD GNB1 PDIA6 PEX26 HERPUD1 RPL12 RPL31 TMSB4X TST GRHPR GARS1
PSMB1 PRDX4 NDUFS2 PSMA1 C8G EFR3A PLP2 GCLM SLC22A5 HADHA RPS29 ALAS1 GSTK1 ANXA2 TPM1 CIAO2B HNRNPA1P10 SFN POTEKP ALDOB FSTL1 ACOT13 EIF4EBP1 PABPC4 HSPE1
EIF4A2 P4HB ACY1 DDIT4 HPD TGFBI CAP1 NUPR1 SH3D19 FADS3 NBPF20 ACADVL ATP5MC3 AARS1 HNRNPR CMPK1 TXNDC9 PRSS23 ID1 SEC61A1 QPRT TAX1BP3 MYL6 EDF1 PDZK1
OAZ1 RPS21 TUBA4A BZW1 EIF2S2 PDLIM1 TPD52L1 BLVRB ALDOA AKR1B10 TALDO1 RPS13 PSMA4 BEX3 BAG3 TMT1A ARPC1B LGALS4 CNIH1 CAPRIN1 PPA1 FTL PACSIN2 TM4SF4 VNN1
VIL1 MPST CLU DAP MAT1A NQO2 NONO TARS1 RPL32 LGALS1 TUBA1B HSPB1 PEBP1 GLI2 ADSL C6orf62 ACTB CYP2C18 CNDP2 MTIF2 NDUFV2 CDIPT PRDX1 CEBPA ECHDC3
CES2 PSMD14 TSKU CFL1 MSN TRAM1 RPS20 NEAT1 DDAH1 ATP5F1B FDPS PLOD2 TMEM230 HNRNPA1 UBQLN4 BMP2 DDOST ALDH1A1 BHMT2 TSPAN6 NME1-NME2 HSP90B1 ECHS1 PPP2R1A ACTG1
KRT8 CD24 MGLL SIGMAR1 CNN3 FN1 LDHA S100A6 ALDH9A1 ACOT2 PALLD TAF10 GLO1 MORF4L2 AADAC RPL3 GLRX HEBP1 MGST3 PGM1 CRELD2 ARF4 ENO1 SLC1A1 RPS6
AKR1C2 SNX3 HNRNPC TCEA1 DNAJB1 SSR1 SLC25A3 NIT2 ASNS ETFA ACAT1 SAA4 IRAK1 PTPRO ALB MYL12B ATP5F1D FUCA1 IDH1 FLNA TOMM20 UGP2 RPS5 AKR1A1 AOX1
HYAL1 TPT1 CSRP1 DNAJA1 ITGA5 MTCH2 HINT1

Gene set: ciprofloxacin 2764 human GSE9166 sample 2624
Study: GSE9166
